Organism: Rattus norvegicus
Source: Enrichr library TG GATES 2020
Set type: genes differentially expressed in rat or human cells and tissues after a compound
Resource: https://toxico.nibiohn.go.jp/english/

Genes (269):
Itsn2, Lgals2, S100a13, Fancc, TMEM170, Tacc3, Fat1, Ccar1, Kif20a, Tram1, Srrm2, Ccnb2, Aspm, Wdfy3, Nusap1, Racgap1, Efna5, Adora1, Ddi2, Wfdc21, Tmem164, Usp34, Trim59, Ascc3, Mon2,
Eif1ax, Adgrf1, Asxl1, Ect2, Knstrn, Eprs1, Tk1, Nktr, Aurka, Abcg8, Snx27, Eif4ebp2, L3hypdh, Slc9d1, Trim36, Ajuba, Fgf1, Nfia, Zfp503, Unc5cl, Zfhx3, Tcf19, Plekha3, Extl1, Usf3,
Ppp3ca, Msantd3, Pcdh18, Trim2, Hamp, Cryz, Kif11, Aldh1a7, Abcd3, Myo10, Ncor1, Matr3, Nmnat3, Bub1, Tnpo1, Cdk1, Kdm2a, Baz1a, Smad5, Cemip2, Mmrn2, S1pr2, Smarca2, Kat6a, Cpsf6,
Pla2g4e, Rps6ka3, Bcl6b, Crebbp, Cep170, Sorl1, Espl1, Cxcl9, Kif23, Golga4, Kif20b, F8, Cdca8, Ptrh1, Nup153, Pkia, Zbtb20, Ttk, Mical2, MFAP1B, Top2a, Nacc2, Rhbdf1, Mga, Ttpal,
Bbs5, Rhoc, Cdca3, Hspa4l, Cenpk, Asrgl1, Foxm1, Tmod1, Rbbp6, Slc22a4, Pmp22, Ube2t, Pprc1, Tuba4a, Tubb4b, Melk, Nfat5, Hmmr, Slc22a23, Tmem151a, Cdkn2d, Iqgap3, Pbk, Nav2, Tsx,
Tusc3, Ugt2b1, Sri, Aurkb, Mbnl2, Rpia, Abcg5, Onecut2, Proser2, Frg1, Fndc3b, Mknk2, Dctpp1, Birc5, Cenpw, Nufip2, Zfp322a, Mtf1, Cep41, Ammecr1l, Safb, Hectd1, Cybb, Aqp4, Tbl1xr1,
Ptprb, Ccna2, Cdkn1a, Ube2c, Tmem150c, Slc45a3, Palmd, Akr7a3, Serpinb1a, Kifc1, Ago1, Mal2, Eid2b, Aqp11, Spc25, Ep300, Gca, Tulp2, Pctp, Polr1b, Bst2, Tmem218, Rwdd1, Zfp292, Esco2,
Cers6, Tubb5, Sys1, Gstm3, Dut, Cks2, Prc1, Ly6e, Zdhhc2, Tet3, Rfc4, Cdc20, Nit1, C5h1orf210, Ash1l, Eml4, Rfx7, Emc1, Nol6, Sypl2, Lrp3, Abca1, Nipal2, Gcsam, Tpr,
Shcbp1, Nuf2, Gadl1, Rps27l, Rnf144a, Stk25, Rab22a, Smyd2, Duoxa1, Pla1a, Fam110a, LOC100911946, Gnb1l, Tent5b, Rtel1, Ccnb1, Ankrd17, Mrps33, Herc1, Terf1, Sync, Spc24, Foxa3, Cd46, Eml2,
Dab1, Esf1, Sptbn1, Dhx58, Haus4, Ifi27l2a, Bcor, C6ORF47, Bptf, Cenpn, Cdkn2c, Klf15, Ica1, Slc41a2, Cyfip2, Ska1, Golgb1, Rsph9, Nfatc1, Uxs1, Kif22, Ankhd1, Amotl2, Cask, Cpox,
Golim4, Notch1, Vps13b, Socs7, Pclaf, Gpr176, Tubb6, Ube2k, Zfp644, Cdkn3, Lyrm7, Snx10, Chd7, Neurl3, Crebl2, Mfhas1, Mnd1, Pttg1, LOC100912093

Gene list: 28d COL
